# Ncoa2 KO mouse GSE41558 sample 46

Organism: Mus musculus
Source: Enrichr library Gene Perturbations from GEO
Set type: genes differentially expressed after knockdown, knockout, mutation or overexpression of the named gene
Resource: http://www.ncbi.nlm.nih.gov/geo/

Up-regulated or higher (233):
Pink1, Gstk1, Mdh2, Ndufv3, Uqcrfs1, Hadhb, Acyp2, Vdac3, Bcat2, E430024C06RIK, Ptgds, Asb11, Mmadhc, Atp5me, LOC100505088, Tmem70, Uqcr10, Ivns1abp, Cox6b1, Scd1, Maob, Cox6c, 1200015M12Rik, Etfa, Fhl1,
Xirp1, 1200016E24RIK, Cox6a2, Hspb1, Ccn2, Tspan3, Cd36, Hspb7, Slc25a3, Nnt, Mpc2, Acadl, Ca3, Kdg4, Snx3, Cox8b, Ckmt2, Tgm2, Prxl2b, Pln, Suclg1, Lonp1, Atp5f1a, Ndufa6, Coq7,
Gm16374, Ndufa5, Hbb-b1, Suclg2, Idh2, Msantd4, Kpna2, Abra, Slc25a11, Ndufs3, Tecr, Amd1, Cdc34, Gm12481, Ndufa9, Hba-a2, Cs, Idh3a, Ldhb, Myl2, Ndufb11, Lgals1, Iscu, Gapdh, Acadvl,
Ndufa12, Slc25a5, Ndufv2, Tkt, Myl3, Ephx2, Tcap, B2m, Cox6a1, Coxfa4, Ppp1r3c, Chchd10, Aldoa, Ndufa3, Cox4i1, Pptc7, Fth1, Mb, Gatd3a, Tpi1, Decr1, Arl3, Snurf, Myoz2, Me1,
Myzap, Pdha1, Tnnc1, Cycs, Coq9, Saraf, Cox5b, Gm10221, Ubc, Uba52, Cyb5a, Adamts1, Acaa2, Uqcrb, Ndufb9, Sdhb, Des, Ndufb5, Idh3g, Btg2, Atp5f1b, Cox7a2, Plin5, Gstm2, Bnip3,
Mdh1, Serpine1, Ech1, Mt1, Ndufb7, Bsg, Ndufb10, Otud1, Bckdhb, Hibadh, Fabp3, Ndufs1, Uqcrc1, Myl1, Ano10, Uqcrc2, Myh6, Lmod2, Bdh1, Zfp106, Atp5mc3, Etfb, Pkm, Timm23, Mpc1,
Asb2, Hspa8, H2-L, Glrx5, Fasn, Atp5pb, Nppb, Lclat1, Sar1b, Slc2a4, Echs1, Ogn, Nampt, Got1, Dnajb4, Prdx1, Psap, Ckm, 3930401B19Rik, Csde1, Ndufa8, Hadh, Gstm1, Atf3, Tnnt2,
Ndufv1, Atp5f1d, Acadm, Ndufs7, Igkv6-23, Atp5f1c, Cyc1, Sord, Ifi205, Dnajc15, Acta2, Il15, Gm3150, Oaz1, BC004004, Tnni3, Ndufa13, Eci1, Gsta4, Hopx, Dlat, Aco2, Gpx4, Mt2, Aldh6a1,
Slc25a20, C1qbp, Fhl2, Gm13430, Vdac1, Oxct1, Fhod3, Cryab, Egln3, Hspd1, Thbs1, Uqcrh, Chchd2, Etfdh, Slmap, Dstn, Mgst1, Hadha, Picalm, Pdhb, Rasl11b, Mid1ip1, Ndrg2, Tuba4a, Ndufs2,
Slc25a4, Gm4076, Tuba8, Tpm1, Cox5a, Egln1, H1f2, Myom1

Down-regulated or lower (367):
Tjp1, 1110002E22Rik, Crip1, Gstp1, Rpl32, Tmed2, Dctn2, Rpl31-ps12, Gas1, Ccl21a, Pfkm, Mgp, Doc2g, Fam174b, Tmem182, Stt3b, Csf1r, Rbms1, Cavin2, Smpx, Cav2, Ttll1, Rpl28, Dhrs7c, Rpl10a,
Map7d1, Mfge8, Apoe, Angpt1, Tppp3, Dpt, Rnase4, Cish, Rpl26, Marcks, Rpl10, Gm12191, Atp1a1, Rpl4, Sparc, Kdelr2, Col4a1, Tceal9, Sfr1, Rpl36al, Rpl36a, Rpl23, Ppp2r1a, Itm2a, Rps3a1, Itm2b,
Rpl21, Rps27rt, Nppa, Jpt1, Calr, Aplnr, Ndufb6, Twf2, Rpl17, Nid1, Hspa5, Fstl1, Cnih1, Alb, Gm10269, Snrpe, Rpl36, Rpl23a, Rtraf, Myl6, Casq1, Eif3g, Rps10, Dmpk, Rps24,
Mfap4, Rps27l, Pxdn, Antxr2, Aqp1, Rpl13a, Gja1, Gm10268, Sparcl1, Dazap2, Pdia3, Tmsb10, Nrtn, Pabpc1, Anxa5, Spryd7, Rpl17-ps10, Rabac1, Pdlim4, Col1a2, Cdc42ep3, Gng11, Ppp2r3a, Gm8225, Wnk1,
Casq2, Btg1, Myom2, Vim, Fos, Atp5f1e, Rpl14, Myl4, Mybphl, Stmp1, Bri3, Ly6a, Ccdc80, Atf5, Gsn, Rps12, Rbp7, Ubb-ps, Rps21, Htra1, Col6a2, Rnls, Art3, Naa20, Tmem86a,
Hexa, Rpl18, Rps26, Sdhaf4, Arpc3, Lum, Rpl3, Serf2, Rpsa, Rpl13, Tecrl, Rrad, Rpl34, Mmp2, Lrrc2, Cpe, Hnrnpk, Rps14, Reep5, Nrep, Scp2, Rftn1, Npm1, Rplp1, Rps13,
Morf4l2, Gask1b, Rpl39-ps1, Ptma, Ifi27l2a, Pygb, Slc47a1, Myl9, Cox7a2l, Rgs5, Ndufa11, Paics, Mrps28, Gabarap, Nedd4, Eif3k, Ddx5, Gm2710, Ddx3x, Cox7a1, Ppic, Rpl38, Ptgr3, H3f3b, Rps28,
Mup7, Ppib, Nsfl1c, Irx3, Dynlrb1, Rsph3b, Cd34, Fau, Sln, Ankrd1, Sptssa, Fdx1, Rps18-ps6, Hrc, LHFP, Fndc3b, Selenop, Lamp2, Rpl37a, Lpin1, Rpl19, Clip4, Gm5805, Map1lc3a, Serpinh1,
Rps12-ps24, Eif4a2, Fkbp9, Gmpr, Naa38, Ehd4, Cst3, Rpl22l1, Angptl4, Art1, Laptm4b, Rps6-ps4, Rps4x, Dnajb9, Myl7, Hspb6, Ttr, Atp5if1, Rps23, Rplp0, Tmem163, Rpl15, Paip2, LOC630855, LOC100048552,
Eif3f, Atp5pf, Dcn, Rps15a, Rpl35a, Hacd1, Tax1bp3, LOC100503055, Rps17, Tmod1, Rpl6, Tmsb4x, Fuca2, Parm1, Rpl18a, Nme2, Rps27a, Ankrd23, Grb14, Rack1, Pdk4, Ero1a, Ptprm, Mup10, GM19420,
Hmgn2-ps1, Hmgn1, Dad1, Pebp1, Gsto1, Rps16-ps2, Ets1, Rpl27, BC094435, Smyd2, Ndufs6, Gm12508, App, Ttn, Grn, Romo1, Mybpc3, Mrps6, Pdgfrb, Rpl24, Capns1, Ifitm3, Col3a1, Fabp5, Rps15,
Rap1b, Csrp3, Mrpl12, Edf1, Higd2a, Adprhl1, Sptan1, Rnaset2b, Acta1, Rps11, Ndrg4, Nudt8, Stard10, Manf, Dkk3, Tmco1, Hsp90b1, Tuba1a, Crispld2, Rpl7, Rpl27a, Igfbp7, Rps20, Sox18, Tspan13,
Ppia, Naca, Serinc3, Trim63, Rps7, Fgf12, Col4a2, Rpl35, Rpl5, Rps8, Dpysl2, Lyz1, Pabpc4, Clec2d, Eif3e, Nebl, Eef1a1, Nrp1, Pcp4l1, Pam, Rps5, Rpl8, Fabp1, Ppp1r14c, Eef2,
Snrnp27, Atp5mk, Rpl9, Mrps16, Clu, Vdac2, Eef1b2, Eef1a2, Bgn, Mgll, Mlf1, Rps9, Rpl37rt, Mtus2, Ly6c1, Gpx3, Comt, Cav3, Actn2, Obscn, Ssr3, Rps29, Ldb3, Rps2, Plpp3,
Txlnb, Trf, Dsp, Dusp1, Cav1, Serping1, Hint1, Lyz2, Fkbp3, Tma7, Srsf5, Fabp4, Ei24, GM3601, P4hb, LOC100044627

Study: GSE41558
